Organism: Homo sapiens
Source: Harmonizome dataset CMAP Signatures of Differentially Expressed Genes for Small Molecules
Set type: small molecule perturbation
Association: gene-small molecule associations by differential expression of gene following small molecule perturbation
Measurement: gene expression by microarray

Increased expression (98):
GLRB SERTAD3 GPX2 ZNF408 SLC3A1 TM2D1 TUBD1 IRF8 ACADS PFKFB2 BICRA RASA2 BRCA1 PHLDA3 HLCS IGHM PIP5K1A NPEPL1 CDK5R1 ZFPL1 ARMH3 HDAC11 SAPCD1 RGS4 FGFR1
TOX4 B9D1 CRYBG2 ABCA8 NOTCH3 CA9 ZMYND8 INTS6 SMG7 ZNF592 ERAP1 FKBP8 PLEKHO1 DIMT1 MICAL3 LAMA4 FGD1 CCN3 BATF3 NF1 PPP4R3A APOC4 RAD54B INO80B EDIL3
PML TLE4 BTN2A1 TK2 PPP3R1 COL13A1 HMHB1 SS18 RHOBTB2 PLEKHM2 MAPK12 OASL ARL1 LOC730101 CREBZF LMNB1 RUSF1 TFPI TRIM25 TNFSF15 TRMO CXCL3 RWDD2A NFKBIB SLC7A1
PRMT7 MYO9B FLJ21369 LSP1 PLIN2 HERC2P3 MAPK7 FBN2 SLC20A2 TNRC6B AP1S1 DTX2 NUMA1 GABARAPL1 STBD1 SH2B1 PGK1 ARAP1 SMG6 CCKAR CDK13 ATF3 NRXN3

Decreased expression (100):
ACTG2, ACVR2A, ANKEF1, ANKZF1, APLP1, ARHGDIB, BAMBI, BBOF1, C11orf68, C8ORF60, CASC3, CASP8AP2, CCDC69, CCNT1, CDH3, CHAC1, COLGALT2, CRABP2, CRIP2, CSRNP3, CTDSP1, CWC25, DHX35, DNAJC3, DRC8,
ENDOG, EPHA4, FABP4, FBXL2, FIRRM, GLI3, GNL2, GSDMD, H2AC8, HERC5, HSD17B2, HYAL3, KLK5, KRT6A, LDAF1, LMBR1L, LONRF3, MAGEA6, MBD5, METTL25B, METTL2B, MGC12488, MLF2, MPST, MRPS34,
MST1R, MUL1, MXD3, MYO19, NADSYN1, NINJ1, NUP58, P2RX5, PCBP4, PCNT, PHKG2, PIEZO1, PIGZ, PNRC1, POR, PPAN, PTPN6, PXDC1, RAB8B, RANBP17, REPS2, RHOB, RNF31, RPGR, SDC3,
SMARCAL1, SMU1, SOBP, SPATA7, STIM1, STX1A, TAF15, TARS2, TEX264, TGFBI, TMEM132A, TMSB15B, TOMM40, TRIM21, TRPM2, TSKU, TWF2, USP6NL, VASH2, XPNPEP3, ZBTB48, ZNF273, ZNF813, ZSCAN31, ZSCAN9

Gene set: etodolac-7246
